Organism: Homo sapiens
Source: Enrichr library LINCS L1000 Chem Pert
Set type: genes differentially expressed after treatment with a drug or compound
Resource: https://clue.io/

Up-regulated or higher (21):
TLR4 ZNF287 ZYX PVR NXT1 ZNF91 ZSCAN12 CALM1 FKBP1A ASIC2 ACO2 GET1 GOLGA1 RPP38 DHRS12 USP14 CAPN6 CYP51A1 SNX13 BAIAP2 GLP1R

Down-regulated or lower (32):
- HUS1 (HUS1 checkpoint clamp component)
- MTCL1 (microtubule crosslinking factor 1)
- TICAM1 (TIR domain containing adaptor molecule 1)
- IL16 (interleukin 16)
- GNG5 (G protein subunit gamma 5)
- MYO1F (myosin IF)
- COPS7B (COP9 signalosome subunit 7B)
- PRKCI (protein kinase C iota)
- SMYD3 (SET and MYND domain containing 3)
- ARID4B (AT-rich interaction domain 4B)
- COPS8 (COP9 signalosome subunit 8)
- ESR1 (estrogen receptor 1)
- TANC2 (tetratricopeptide repeat, ankyrin repeat and coiled-coil containing 2)
- CTAG2 (cancer/testis antigen 2)
- IPO9 (importin 9)
- RAI14 (retinoic acid induced 14)
- ADRA1A (adrenoceptor alpha 1A)
- PIN1 (peptidylprolyl cis/trans isomerase, NIMA-interacting 1)
- ITCH (itchy E3 ubiquitin protein ligase)
- KRT31 (keratin 31)
- STK38 (serine/threonine kinase 38)
- TMCO1 (transmembrane and coiled-coil domains 1)
- ABR (ABR activator of RhoGEF and GTPase)
- LSR (lipolysis stimulated lipoprotein receptor)
- TALDO1 (transaldolase 1)
- TAX1BP1 (Tax1 binding protein 1)
- CD7 (CD7 molecule)
- IL22RA1 (interleukin 22 receptor subunit alpha 1)
- GJD2 (gap junction protein delta 2)
- CFLAR (CASP8 and FADD like apoptosis regulator)
- HUNK (hormonally up-regulated Neu-associated kinase)
- XK (X-linked Kx blood group antigen, Kell and VPS13A binding protein)

Gene list: CPD001 MCF7 6H-oxandrolone-10.0
